Set: LJP005 MCF10A 3H-pelitinib-1.11
Species: Homo sapiens
Database: Enrichr library LINCS L1000 Chem Pert
Set type: genes differentially expressed after treatment with a drug or compound
Resource: https://clue.io/

Up-regulated or higher (48):
ADH1B, AKR1C1, AKR1C2, AKR1C3, ALCAM, ASNS, ASS1, CD52, CDKN1B, CHAC1, CTH, CXCL12, CXCL14, EMP2, FBLN1, GARS1, HERPUD1, HMGB3, ID2, ITM2A, LIMCH1, MAN1A1, MAOA, NFIL3, NPR3,
NUPR1, OPN3, OSBPL9, PAPSS2, PCK2, PEX11A, PHGDH, PIK3R1, PIR, PPP1R3C, PSAT1, RBKS, S100P, SLC7A11, STC2, TMEM100, TMT1A, TNS3, TPD52L1, TSC22D3, TXNIP, VAV3, XBP1

Down-regulated or lower (84):
- CSNK1E (casein kinase 1 epsilon)
- IER2 (immediate early response 2)
- CLDN4 (claudin 4)
- FOSL1 (FOS like 1, AP-1 transcription factor subunit)
- FOSB (FosB proto-oncogene, AP-1 transcription factor subunit)
- VIM (vimentin)
- LPAR6 (lysophosphatidic acid receptor 6)
- KCTD12 (potassium channel tetramerization domain containing 12)
- STC1 (stanniocalcin 1)
- SNAP25 (synaptosome associated protein 25)
- DUSP6 (dual specificity phosphatase 6)
- SPRY2 (sprouty RTK signaling antagonist 2)
- EGR3 (early growth response 3)
- EMP1 (epithelial membrane protein 1)
- SPRED2 (sprouty related EVH1 domain containing 2)
- CCN1 (cellular communication network factor 1)
- SERPINB2 (serpin family B member 2)
- PTPRN2 (protein tyrosine phosphatase receptor type N2)
- NT5E (5'-nucleotidase ecto)
- EGR1 (early growth response 1)
- EPHA2 (EPH receptor A2)
- EFNB2 (ephrin B2)
- RRS1 (regulator of ribosome synthesis 1)
- ALDH1A3 (aldehyde dehydrogenase 1 family member A3)
- ZFP36 (ZFP36 zinc finger CCCH-type)
- CCDC86 (coiled-coil domain containing 86)
- DKK1 (dickkopf Wnt signaling pathway inhibitor 1)
- SATB2 (SATB homeobox 2)
- PLAUR (plasminogen activator, urokinase receptor)
- ELK3 (ETS transcription factor ELK3)
- WWTR1 (WW domain containing transcription regulator 1)
- MEF2C (myocyte enhancer factor 2C)
- RPIA (ribose 5-phosphate isomerase A)
- BIK (BCL2 interacting killer)
- MAP2K3 (mitogen-activated protein kinase kinase 3)
- TRIB2 (tribbles pseudokinase 2)
- MYC (MYC proto-oncogene, bHLH transcription factor)
- SPAG4 (sperm associated antigen 4)
- MSMB (microseminoprotein beta)
- SPRY4 (sprouty RTK signaling antagonist 4)
- IGF2BP3 (insulin like growth factor 2 mRNA binding protein 3)
- LY75 (lymphocyte antigen 75)
- JAG1 (jagged canonical Notch ligand 1)
- MAFF (MAF bZIP transcription factor F)
- LCN2 (lipocalin 2)
- ITGA6 (integrin subunit alpha 6)
- CD74 (CD74 molecule)
- PDGFA (platelet derived growth factor subunit A)
- MUC5AC (mucin 5AC, oligomeric mucus/gel-forming)
- DCBLD2 (discoidin, CUB and LCCL domain containing 2)
- SOX9 (SRY-box transcription factor 9)
- DKK3 (dickkopf Wnt signaling pathway inhibitor 3)
- BMP2 (bone morphogenetic protein 2)
- MLLT11 (MLLT11 transcription factor 7 cofactor)
- FCGR2A (Fc gamma receptor IIa)
- HBEGF (heparin binding EGF like growth factor)
- IL1B (interleukin 1 beta)
- DUSP5 (dual specificity phosphatase 5)
- F5 (coagulation factor V)
- EREG (epiregulin)
- MYRF (myelin regulatory factor)
- FGFBP1 (fibroblast growth factor binding protein 1)
- SCG5 (secretogranin V)
- HEY1 (hes related family bHLH transcription factor with YRPW motif 1)
- STX1A (syntaxin 1A)
- IER3 (immediate early response 3)
- HMGA2 (high mobility group AT-hook 2)
- PHLDA2 (pleckstrin homology like domain family A member 2)
- TICAM1 (TIR domain containing adaptor molecule 1)
- BCL2A1 (BCL2 related protein A1)
- EPHA3 (EPH receptor A3)
- NOP2 (NOP2 nucleolar protein)
- BTG2 (BTG anti-proliferation factor 2)
- AMIGO2 (adhesion molecule with Ig like domain 2)
- ZFP36L1 (ZFP36 like 1 zinc finger CCCH-type)
- DUSP4 (dual specificity phosphatase 4)
- ARL4C (ARF like GTPase 4C)
- MAP1B (microtubule associated protein 1B)
- PHLDA1 (pleckstrin homology like domain family A member 1)
- CCND1 (cyclin D1)
- SINHCAF (SIN3-HDAC complex associated factor)
- TUBB2A (tubulin beta 2A class IIa)
- BEX1 (brain expressed X-linked 1)
- AIM2 (absent in melanoma 2)
